CRCGN017_MCF10A.WT.HP_24H:B12
Homo sapiens, Harmonizome dataset Carcinogenome Chemical Perturbation Carcinogenicity Signatures

n-ethyl-n-nitrosourea 11.96 um perturbation at 24 h in MCF10A.WT.HP (Carcinogenome)

Set type: small molecule perturbation
Association: gene-small molecule perturbation associations by differential expression of gene following small molecule perturbation
Measurement: gene expression by L1000 assay

Increased expression (9):
- PTGS2 (prostaglandin-endoperoxide synthase 2)
- ABCC5 (ATP binding cassette subfamily C member 5)
- ACAA1 (acetyl-CoA acyltransferase 1)
- WIF1 (Wnt inhibitory factor 1)
- OLFML2B (olfactomedin like 2B)
- POLE2 (DNA polymerase epsilon 2, accessory subunit)
- BTK (Bruton tyrosine kinase)
- HBA1 (hemoglobin subunit alpha 1)
- CBX1 (chromobox 1)

Decreased expression (9):
GOLT1B, UBE3C, KRT14, SLC7A5, WASHC4, HS2ST1, WDR7, PPIC, GDF15
